Organism: Mus musculus
Source: BioGRID ORCS
Library: GECKO v2 (mouse) (CRISPRn, knockout, Cas9)
Format: Pool, phenotype screen
Genes scored: 19983
Analysis: Delta Z scores
Study: Hoshino A (2019), PMID 31618756

Hits (3164):
Tbk1 Chmp6 Atg9a Vps25 Pink1 Vps33a Atg12 Ei24 Azi2 Taf5l Timm10b Lhfpl1 Cldn16 Prpf3 Vps41 Anp32b Cald1 Dgat1 Kxd1 Rpl37 Phf23 Prr19 Bloc1s1 Dhx36 Htr3b
Slc6a7 Vps11 Tomm5 Txnrd3 Cops6 Becn1 Bcl2l15 Ube2l3 Ccdc137 Ciao2a Prrg2 Ecscr Vps39 Pck2 Bzw2 Foxe1 Macf1 Aqp5 Tax1bp1 Sprr2d Nek2 Krt4 Eif4e Cnrip1 Serpinb9
Aox3 Polb Pla2g1b Tmem213 Rsrc1 Rbm42 Psapl1 Crcp Prss22 Iapp Rnaseh2c Trem4 Sp5 Tlr3 1810065E05Rik Rb1cc1 Or10p22 Lsm1 Igsf3 Rpl36a Phlda2 Nmb Gja5 Tex16 Fbxw26
E030030I06Rik Allc Fndc3b Ammecr1 Wipi2 Prokr1 Tnrc18 Nhlh1 Acbd6 1810055G02Rik D1Pas1 Ccdc126 Sgf29 Fdx2 Bag4 Hgs Sdcbp2 Espl1 Zfp709 Mpv17l Tomm7 Eif4a1 Ogt Nbr1 Faf1
Cct3 Resp18 Tasor Dars1 Mfrp Nsd1 Scgb3a2 Aldh1a2 Scfd2 Snrpa1 Rdh9 Usp22 Bsg Or5w18 Ltb H2-T11-ps Or1e29 Slc22a3 Oip5 Ccdc136 1700019A02Rik Mnt Syce1l Cd8a 2210016L21Rik
Ccl22 Cdh8 Psat1 Timm22 Or52e18 Endov Anapc16 Pten Pik3c3 Cdsn Glrx Pou2f2 Slc66a1 Pcsk4 Tex48 Fgf4 Or56a3 Spmap1 Pdcl3 Clk3 Atg10 1700003E16Rik Armc9 Or2a51 Clec2l
Rgp1 B4galt3 Tedc1 Tnni3 Dcp2 Donson Ifi204 Resf1 Bdnf Or2h1 Or5ac23 Ndufb10 Ssxb5 Tmem243 Evi5l Ubn1 Kif23 Armc7 Or5p72 Ftmt Riok2 Lce1j Gstm5 Oat Med24
Ctbp1 Ccdc6 Zfp955b Atp6v0e Rab6a Epha3 Daxx Dhx8 Myl3 Ptprb Hnrnpul2 Bnip5 Atp7b Cdc50a Kcnj2 Prelid1 Alg14 Sipa1 Nedd1 Oasl2 Zfp609 Vmn1r15 Timm9 Ruvbl1 Stap1
Trim69 Trim43c Il6 Rassf7 Lyset Luzp1 Hephl1 Tsg101 Smim20 Txndc15 Pabpn1l Eef2kmt Bax Vsig1 Prss45 Jph4 Slc15a2 Fkbp5 Smad1 Or6c35 F830016B08Rik Ap5b1 Scml4 Urad Cd55b
Irx1 Mplkip Gemin6 Or7c70 Ntn3 Heatr6 Slc25a5 Yrdc Hoxb2 Vps54 Mios Trim8 Usp8 Rdh8 Or7e166 Mmab Dcaf1 Atg16l1 Or51a42 Ttc9b Rps9 Tfdp2 Lypd4 Chrm5 Adam24
Bpifa5 Dffa Strn3 Mapre3 Il5ra Or1o3 Spred3 Tprg1 Cep85l Colec10 Rgs17 Matk Nubp2 Ercc2 Pex5 Ubald1 Nip7 Bcam Pnma8a Thoc6 Or6c208 Dip2a Ipo4 Slitrk4 Col1a1
Bsnd Ccdc61 Crybb1 Nckipsd Rtf1 Agmo Srrd Slc13a4 Rraga Eml1 Dnajc9 Fstl5 Neurog1 Magea5 Sycp1 Gid8 Elf1 Cercam Kti12 Ccdc32 Borcs8 Vps28 Npsr1 Fads1 Fcrl1
Or7g34 Slco4a1 Plbd2 Tas2r144 Ctrb1 Cad Kazn Gen1 Kcnu1 Zscan5b Ftsj3 Hnrnpab Syt8 Lamtor4 Atp6v0a4 Gja1 Adat3 Pabir1 Slc16a1 Yif1b Rpl14 Gramd1a Vmn1r37 Kcnk9 Ciao3
Htra3 Or9a4 Tbl1x Entpd7 Sell Adad2 Rcor3 Fcgr2b Prpf4 Pdik1l Brd7 Insyn2a Fads2b Or10al7 Ppp3r2 Bard1 Ago1 Epn3 Cep76 Cnp Smpd3 Cripto Mrgprb5 Fbxo27 Adgra1
Mgat4c Reg3d H3c3 Zfp36 Edc4 Nhsl1 Polr2k Itgb3 Ifnl2 Eif4b Tex29 Clp1 Suox Or8k17 Mageh1 Ogdh Stau1 Adgra3 Atg3 Bsdc1 Ago2 Mmel1 Ids Gpr183 Or13a18
Drc7 Slc25a31 Il13ra2 Evl Optn Rd3 Snx33 Actr1b Rbm20 Fhip2b Efcab6 Cgas Pigz Tmem87a Mmd Morn5 Rps6ka6 Vmn1r177 Ly6f Xylt2 Or4k15 Stat5a Slc39a2 Cdcp2 Aoc1l3
Hectd2 9530068E07Rik Vmn1r22 Atxn10 Cmas Bclaf1 Or8b3 Mark2 Trim68 Defa26 Emilin3 Cbln3 Hemk2 Pik3c2b 1810009A15Rik Wbp1l Apcdd1 Dgcr8 Skint2 Sec62 Larp7 Syne4 Rpl13 Rims3 Taf7l2
Farsa Kap Mzt2 Fam13c Plac8 Rragd Slamf7 Rnd2 Ifi214 Morn1 Akr1e1 Acox1 Phactr1 Tcstv1a Cbfa2t2 Vma21 Vmn1r115 Wnt2 Or4a70 Tub Scgn Or8k18 Eif4g1 Gdpd3 Nol10
Ptk6 Zmynd10 Or8b1c Arhgap26 42256 Ppp1r3g Plek Rasal2 Tgoln1 Rgcc Fasl Rundc1 Rad50 Med4 Zc3h7b Nkain3 Gga1 Ptch2 Spag6 Or6z5 Med8 Klf5 9330159F19Rik Gmpr2 Rbfox2
Man2b1 Ccnf Nudt13 Ddx46 Lypd1 Zfp687 Imp3 Ncoa1 Sgcd Ank3 Adam30 Dmtf1 Vmn2r22 Npepl1 Mrgpra4 Alms1 Cmtm6 Rrn3 Phldb2 Rhebl1 Sirpa Ggct Drc11l Minar1 Krt72
Ccdc88b Ovgp1 Sec24c Fpr-rs4 Ocln Hnrnpd Mga Scoc Vmn1r14 Zfp160 Exd1 Il1f10 Tmem203 Gpx6 Rgs4 Ptrh2 Ppp6r1 Cfap20 Or5w22 Cd7 Fgf5 Pyroxd1 Ggnbp2 Enoph1 Pcp4l1
Prdx4 Dnm1 Tfcp2 Nr1h2 Cnksr1 Rhox3f Naa15 Spp1 Rerg Nlrp9a Saraf Abcb1a Ccdc66 Rfk Or10ag2 Oplah Timp2 Tril Atrx Atg2a Rad23b Sike1 H4c17 Serpinb9f Wt1
Npas2 H2-M10.4 Ran Tsfm Ksr2 Tpcn1 Tert Or8u9 Rpl36 Enpp6 Myl6b Cdca7 Fam24a Styx Prss42 Zfp622 Omd Cabp5 Cd33 Alg2 Xrcc3 Snap23 Txnl4b Or8b56 H3c11
Eaf1 Gss Ankle1 Slc35h1 Reg4 Synj2 Rps18 Ccdc3 Cisd3 B3gnt8 Zfp961 Tspo2 Caskin1 Tfpi Irx6 Or8k30 Or1e1f Zfp770 Lbh Bex3 Hk1 Clrn2 Jazf1 Plekhb1 Zfp703
Pierce1 Rnf144a Fam151b Or4a73 Or4n4 Krt5 Gtsf1 Bcl7b Aspdh Parp6 Cenpk Chd5 Lsm10 Btbd7 Rims4 Prlr Six1 Nedd4l Irf9 Rpl19 Or7a36 Pebp4 Msh2 Oscar Ilf2
Med19 Smarca4 Prss55 Prr11 Sprr2a2 Sprr2a1 Psg29 Smim9 Spi1 Man1a Rps12 Klhl1 Kir3dl2 Mak16 Smim15 Nkx1-2 Mdp1 Thada Ifi211 Foxred2 Akr1d1 Tnnc1 Cep112 Wls Rasgrf2
4930523C07Rik Tmem198b Or2t26 Pdxk Rbis Meltf Cntf Chfr Mettl1 Rap1gds1 Tns2 Cnn3 Rtp2 Tas2r110 Sct Pik3r4 Krtap8-1 Or4f14 Pip5kl1 Capn3 Ube3b Imp4 Pou4f2 Tpst1 Fgd3
Or8b12i Dazap2 R3hdm4 Dpp7 Ubb Tia1 Vmn2r68 Htr1d Arhgef16 Wdr25 Spin2d Mstn Trim14 Crispld1 Prickle3 Arap1 Glg1 Rundc3a Gjd4 Elfn2 Usp49 Or10a5 Ostm1 C1d Nfkbiz
Pnkd St3gal3 Setd2 Hsf3 Emc6 Fbxo21 Cpsf1 Tmem205 Med11 Cby2 Ubash3b Lhcgr Dynlt3 Kcnh1 Taar1 Rps6kc1 Brd4 Gimap3 Obox1 Vrk1 Brms1l Strip2 Or2n1b Man1a2 Or10a3b
Abt1 Ube2d3 Lcn5 Dnah6 Pla2g5 Nkrf Chst3 Dnajc4 Pcyox1 Lgals9 Smco1 Ttc34 Qrsl1 Vmn1r169 Pigg Tgif2lx2 Or5g23 2810459M11Rik Or8g2 Lce1h Ugdh Fbxo5 4921536K21Rik Amd2 Dera
Cfap95 Depdc1b Pou2f1 Vat1l Tsku Slc27a1 Ormdl3 Gabra2 Cdc42se2 Or5p4 Pign Gosr2 Coq6 Creb1 Ccno C1ql3 Rlf Slc25a45 Timm29 Yju2 Clhc1 Odad4 Galr1 Or11q2 Mcoln1
Rbm41 Serpina1e Pam Cux2 Mterf1b Espn Tmem129 Inhbc Zfp12 Nhsl2 Bcas2 Nosip Casq2 Hsd17b11 Gli3 Dcdc2c Dcps Fstl4 Ctsb H2ac15 Bnip2 Lrpap1 Pcdhb3 Cd28 Jrk
Sipa1l1 Pcdhb16 Zbed4 Drc10 Ctc1 Hbp1 Prdx6 Alox5ap Ankrd7 Hsd17b2 Tas2r125 Rabepk Ap3m2 Eps15 Vmn1r16 Grin2c Or6k2 Akap9 Rpl37a Cavin1 Mt1 Gnptg Mos Clptm1l Slc35d1
Ppt1 Cnih4 Msx1 Cdca3 Wbp4 Erdr1x Clec12a Ssr1 Pa2g4 Bicd1 Acsbg2 Pttg1 3110009E18Rik Ccr2 Ssxb10 Cxxc4 Figla Or14j6 Ddx23 Bzw1 Tmem80 Tmco5a Slc6a11 Zrsr2 Zbtb7a
Gcn1 Wap Prxl2a Srp19 Rnf19b Ccnt1 Eif3j1 Ppm1b Surf6 Or10h1 H2bc11 Prkd1 Man2b2 Rnase10 Tescl Pitx1 Gdf7 Dnajc17 Gabarapl1 Slc10a1 Itpr3 Cdc42se1 Ciita Mllt1 Psmb9
Zfp956 H2ac11 Paqr4 Or13p10 Tmem14c Timm13 Il1rn Mccc2 Or5b97 Phkg1 Vmn1r206 Lyve1 Yme1l1 Gtf2a2 Dpep1 Lrrk1 Nlrp12 Txnl1 Mettl21e Dnaaf9 Klhl34 Plk2 Smpd1 Ralbp1 Ankrd27
Pgap2 Mocs3 Ube2h Cyp2b13 Igf2bp3 Mbd6 Tnrc6c Stard13 Sar1a Fastkd3 Sec24d Sack1h Psmd2 Ca5b Bysl Med7 Smc4 Mtmr12 Sh3gl1 Lyzl1 Numbl Prmt2ip Or2ag1b Or52z14 Gask1b
Or5t7 Vmn1r196 Mt3 Fbxw16 Lix1l Tom1 Gas2l2 Zfp101 Eps8l2 Eif3d Satb2 Or8k25 Vmn1r17 Ifna13 Coro1a Tex52 Ceacam2 Krtcap3 Oaf Mfsd6 Vmn1r211 Msi1 Tnfsf13 Cela1 Slc68a1
Ilrun Nme6 Fsd1 Cfb Glb1 Tmem121b Wdr86 Vcp Dync2i1 Npdc1 Aen Rps27 Rpap1 Chst9 Atf4 Otub2 Ccdc87 Saal1 Ing1 Arhgef4 Slc6a12 Prag1 Dusp5 Zswim6 Tekt4
Il12rb1 Cops7a Drosha Epsti1 Mims2 Haus1 Srxn1 Tex12 Cracr2a Neurod6 Gnpda1 Ndufv3 Ntng1 Slc2a6 Chmp4b Tmeff2 H4c1 Arhgef26 Slc9c1 Kctd20 Tchh Emb Slc9b2 Fignl1 Gzmn
Acer1 Phactr2 Mcoln2 Chek1 Tro Plekhg6 Csnk1g2 Glyr1 Svep1 Cyp7a1 Gzmm Yipf2 Agbl3 Speer3 Pex6 Or51f1d Tnfsf8 Mettl9 Or6x1 Ciao1 Or6b9 Ncan Ankrd13b Cers1 Hnrnpa2b1
Tent4b Ccar1 Lrrc40 Zfp808 Prdx5 Btbd1 Gltd3 Kcnt1 Oaz1 Ndufa11 Ccm2 Mdn1 Xlr4b Or2ag16 Rab3gap2 Fcgr3 Uros Ssbp3 Vmn1r30 Ccnd3 Thy1 Heatr3 Ang4 Tesk1 Dnttip2
Cd3g Il18rap Kif1c Pcdhb18 Zfp953 Rrp15 Casp12 Sfxn2 Snap25 Fgd2 Hnmt Il11ra1 Exosc4 Drc8 Cfd Acsl6 Odad3 Zfp229 Ucp2 Rab3b Haus3 Mmp1a Tmem176a Spib Rps29
Chst14 Nmral1 Kitl Mpnd Senp6 Otogl Or2t29 Wdr18 Or10ak7 Ywhaq Skp2 Bex1 Ipo13 Zbtb25 Mptx1 Nup107 Tesk2 Pfdn2 Zfp648 Sppl2c Odf2 Paqr6 Coq8a Rplp0 Pnpla5
Gpr6 Klkb1 H2ac12 Kif5c Slc4a1ap Palb2 Scx Srp54c Srp54b Srp54a Fabp4 Lin7c Pan2 Otud5 Or52k2 Glt6d1 Gpr12 Zgpat Smad9 Pdzk1 Pex10 Pdzd8 Kif18a Ush1g H1f8
Dctn4 Vmn1r219 Tmprss11f Cryaa Zfp9 Kctd7 Tie1 Srrm4 Kbtbd2 Commd8 Fau Sacm1l Fam234a Riox1 Fip1l1 Ms4a4b Atxn7l1 Ppp1r14d Capza1 Habp4 Nipsnap3b Zcchc17 Or5m10 Abtb1 Tmco1
Slc36a4 Pde1a Plac1 Bicd2 Cflar Nprl2 Gtf2e1 Rif1 Shisa9 Dhx33 Pcyt1b Tuba3b Scp2d1 Frmd7 Ifi209 Mcf2 Cstad Nr6a1 Uchl3 Mc5r 4930555G01Rik H2-M3 Tm4sf19 Prss30 Ppy
Rpp25l Eif2s2 Cyp4f17 Art3 Itgb2l Paip1 Fam149a Cdk5r2 Actl10 Rps19 Zscan29 Tmem269 Erich1 Ndst3 Ppm1h Endou Hmgb4 Ttll3 Pde6h Spag16 Chka Zfp738 Camk2n1 Nr1i3 Dkc1
Cep290 Ctnna1 Ncapd2 Pmel Asphd2 Napb Srpk2 Ykt6 Slc27a5 Tbcb Fancg Tmem17 Nr2f2 Zbtb32 Med18 Gapdh Jtb Rac2 1700034E13Rik Dmrta1 Serinc3 Hpcal4 Mtcp1 Or4f7 Prok1
Tlx2 Ptger2 Hbs1l Zfp113 Tmlhe Ubr5 Ywhah Atf6b Rab1a Or5ac21 Rassf1 Fras1 Spo11 Gfi1 Cyp11b2 Pus3 Slc16a2 Duox2 Il18bp Cela3b Saxo6 Snrnp25 Naaa Otud4 Or4g7
Sgsm2 Pcdhb10 Ccdc39 Tcof1 Cd320 Zfp3 Scrib Apoc4 Slco2b1 Slc6a9 Prr18 Jmy Slc6a8 Gmds Zgrf1 Chd8 Zfp521 Cd70 Or5p79 Clca4a Hk2 Pirb Taf9b Tdh Gpr61
Pcsk1 Sp1 Ldb2 Tmem132a Pced1b Btg1b Phka1 Rps28 Gzme Washc3 Npy Or8d2 Fam243 Pdcd5 Phip Efemp1 Ccdc90b Pde3b Fam222b Arhgap27 Bcr Vmn2r121 Nuf2 Gramd1b Hnrnpu
Igbp1 Zfp865 Gtf2ird1 Drp2 Trip13 Snx19 Dusp13b C5ar1 Plin3 Wdr75 Arsk Uba1 Msra Slc17a5 Or4f56 Inpp5b Atp6v1f Rps21 Stoml3 Shld2 Tinf2 Grb2 Pwwp2b Trpm2 42070
Mbd3 Gadd45a Elapor2 Mtf1 Mfsd2a Crkl Tmem183a Zfp777 Ovca2 Srgn Wdr47 Tamm41 Man1b1 Or4c108 Ncbp1 Bpgm Catsperg1 Rtl1 Dcpp2 Ift46 Cacnb2 Try4 Sag H1f3 Slc10a6
Scand1 Neurog3 Gpr165 Dach2 Cpsf4 Srsf10 Tmem192 Zap70 Zfp652 Brme1 Itpripl1 Hydin Ext1 Cep128 Aldh6a1 Cenpu Or52z1 Hnrnpm Prpf40a Plxna2 Srsf1 Dtymk Cachd1 Tas2r116 Nfyb
Or5b123 Pacrgl Ap2a2 Nnmt Mfap2 Tlx3 Lsm6 Rhpn1 Cacng6 Vmn1r226 Uspl1 Rbbp4 Itga2b Eprs1 Sfi1 Tdp2 Fcrl6 Cradd Ptafr Fabp12 Qrich1 Slc12a9 Ap1m1 Me2 Gja8
Id1 Ehd4 Ccnj Cpa6 P3h4 Slc29a3 Zdhhc21 Rnf183 Atg4b Smim18 Add2 4933430I17Rik Ddx6 Marcks Cxcl15 Ca10 Bap1 Trim54 Defb21 Arid1b 9130401M01Rik Rest Cox5a Pde4dip Gemin7
Map3k8 Sdk2 Or8g54 Snrpd2 Supt4a Acsl1 Psmb2 Mettl22 Nob1 Homer1 Pramel32 Zfp507 Dclre1c Tbx21 Neu2 Uck1 Mrto4 Lpgat1 Adgrg3 Or13c7c Hdac5 Actg1 Tmem60 Orc1 Pclo
Sigirr Rbm19 Fmnl3 Fut4 Prss27 Pdlim2 Mrap Slc4a1 Abca3 Nrn1 Gtf2b F5 Wdr24 Potefam3e Clec4f Igsf23 Lrrc9 Or2y12 Krt83 Adam19 Mylk4 Or8b46 Hus1 Rps6kl1 Spock2
Kyat3 Tas2r102 Eny2 E2f7 Rp1l1 Il17c Col4a1 Derl3 Rab33a Spink12 Klrb1a Elp2 Cfap58 H2ac10 Tex19.1 Trim27 Zfp444 Nufip2 Slc28a1 Stt3b Or7g27 Muc5ac Art4 Ephx2 Abcb7
Cby1 Hspa12a Nsmce3 Or52d3 Herc6 Ttc4 Zbtb5 Shisa4 Snapc1 Rps27l Polr2i Kcnk13 Polr2l Card19 Zswim8 Kpna3 Ddx3x Nol7 Btk Rab11a Tprkb Usp16 Eif3f Ccser2 Zfp541
Gabrp Nxph4 Col14a1 Actr3 Krtap13-22 Lrsam1 Lhx3 Or7e165 Ttc14 Mcfd2 Snf8 Mrpl48 4921509C19Rik Dmpk A630095N17Rik Tsc22d3 Pola1 Skic8 Sycp3 Slc7a6os Inf2 Cdkal1 Rbm46 Vmn2r54 Hoxb5
Mavs Tuba1c Tcte2 Neurod1 Ipo9 Vmn1r113 Mex3b Gpc6 Ube2l6 Nfatc2 Tmpo Ppm1d Cfap97d1 Bmpr1a Arfrp1 Slc3a2 Cd177 Foxf1 Pyurf Mbtps1 Serpinb3c Tmprss11g Atp8b3 Cops3 Atp1b2
Rbm44 Spc24 Cd300lg Syncrip Akp3 Lrfn5 Vmn1r233 Lmx1b Kcnab3 Acad10 Mtfp1 Agpat3 Slf2 Rad51b Ddost Brca2 Cyp2d9 Vsx1 Gabra6 Poglut3 Cgn Or13c7d Vmn2r109 Tmem39b Tspan14
Enkur Rfc3 Srsf3 Lrrc17 Cabcoco1 Pkhd1l1 Cacna1e Or8g32 Erg Emc8 Vwa7 Soat2 Sptbn1 Klrk1 Mc3r Nlrc4 Or51f5 Flt1 Slc11a1 Shisa6 Jup Nasp Rtn4r Mdfic Stk35
Tmx1 Trp63 Tnfaip6 Gna12 Lypd8l Ifngr1 Or10g9 Cenpw Atosb Or2h2 Pole2 Chpt1 Or5aq1b Zfp72 Rasl2-9 Srgap1 Aifm3 Ifi35 Myb Chlsn Spag7 Cenpb Tagap Rbbp5 D17H6S53E
Kif5a AW146154 Sstr1 Or2o1 Spaca3 Ddhd1 Twnk Nkx3-1 Zfp27 Ptgdr2 Nbas Rack1 Pira7 Pira4 Pira11 Pira1 Rad1 Rfx8 Incenp Mansc1 Sp2 Cul1 Zdhhc5 Il12rb2 Noa1
Exosc2 Dpy19l4 D16Ertd472e Zfp750 Gsx1 Tat Dennd11 Tmem119 Gpr176 Pnpla7 Cbfb Gnrhr Ifna9 Or10q12 Gemin8 Ankrd40 Ncaph2 Tob1 Exosc7 H13 Zfas1 Diablo Glt28d2 Napa Tbc1d19
Pdgfrb Akr1c13 Ly6h Impdh1 Rps3 Scn3b Kbtbd13 Or6c6c Ganc Atp5f1b Or8d23 Or13a26 Keap1 Ptbp3 Romo1 Siah2 Or9i14 Asb13 Il36rn Prelp Ccl4 Traf3ip2 Cyp2j6 Tspear Rdh16
Krtap6-1 Pofut4 Zfp119b Rnf150 Degs1 Klf9 Npm1 Pmp2 Rbm12b2 Trnp1 Podxl Iqcb1 Atp5mc3 Cbln4 Eif2s1 Triqk Tpo Stag3 Folh1 Dhrs7 Bcap31 2610008E11Rik Map3k4 Itgb2 Cep126
Spart Dnajc12 Dydc2 Dennd1c Rpl31-ps12 Gadd45gip1 Chil3 Cd4 Ddx21 Nucleolin Ncapg Il23r Bloc1s3 Gpr25 Vmn2r28 Rgma Dcc Macrod2 Cdc16 Myo1a Trp53bp2 Atp8b4 Or51a10 Plk4 Or3a1b
Trpc6 Or10j3 1700009N14Rik Slc66a3 Acot3 Irgm2 Pex19 Ptgis Bmp10 Htr2c Arap3 Tbc1d22b Cep170 Tlk2 Drg1 Prpsap1 Rragb Tmem128 Spatc1l Notch1 Or5p53 Clca1 Socs1 Wfdc6b Ccpg1
Ifi208 Nedd9 Chac1 Fam120a Ghdc Klf15 Bik Blcap Zfp599 Mex3c Zfp551 Pcdhb14 Ncf4 H2-M11 Pcx Gfod2 Clxn Tecrl Insl3 Aire Aadat Mc1r Baz2b Ank2 Rimoc1
Or1j12 Fam169b Agap1 Fbxw22 Il6ra Tmem229b Maip1 Or52e4 Poldip3 Gmnn Slc4a7 Eed Uxs1 Cep295nl Phf7 Krtap9-5 Or52e15 Rbl2 Scg3 Grk5 Arf5 Slc17a1 Rpl3l Tcf24 Nfkb1
Drc12 Defb4 Letm2 Maml2 Ccl1 Cox6a1 Serpinb9c Zmat3 Or52m2 Polh Nap1l3 Lpar3 Adam28 Olfm5 Lrrtm4 Prkd2 Has1 Cwc15 Ccnyl1 Ccdc198 Hspa4 Nanos2 Vamp8 Lrrc63 Rnf148
Dpysl5 Atp13a5 Orc4 Mrgbp Fam186a Spata45 Cdyl Fbxw9 Arl5c G6pdx Dand5 Prkaa2 Vmn1r172 AW209491 Bag3 Ctxn3 Ypel1 Ccnl2 Dcaf4 Ccser1 Ifrd1 Agrn Letmd1 Cep120 Ccl3
Leng8 Casz1 Sirt5 Zbtb12 Nmu Zfp948 Aadacl3 Usp17la Ppp1r27 Vmn1r80 Krt28 Eif1ax Hoxd12 Rnf24 Plcb3 Cd80 Cyp4f37 Prss59 Slc2a2 Nfatc3 Inpp5d Onecut1 Hadha Eral1 Eml6
Lepr Dsc3 Cubn Hsd11b1 Efna3 Nabp2 Tmem88 Pcdh18 Gpr174 Sos1 Dync2li1 Or5p78 Tmem179 Thap2 Hepacam2 Dtl Il13ra1 Or2ak6 Plch2 Mllt3 Or51a6 Kcnb2 Pcca B3gnt7 Syngr3
Yy2 Igf2r Mapk13 Timmdc1 Mrpl3 Pibf1 Spata13 Wbp11 Ncln Lmbr1l Dnaaf4 Pdk3 Gspt1 Tfb2m Grpel1 Arid5b Cd3d Or4c100 Med13l Fam110a Enam Tdpoz1 Pgam1 Tas2r134 Slc30a6
Miga1 Gatc 9930012K11Rik Map4k3 Pate2 Vsir Sptlc3 Sec14l2 Or4c31 Tbrg4 Ehmt1 Tnpo1 Cldn8 Ubr3 F8 Ss18l1 Mageb4 Bfsp2 Zfp28 Srebf2 Zfp869 Ntng2 Ptger1 Or1e26 Pbx3
Cep57l1 Tmc4 Pof1b Ect2l Oxct1 Abhd17c Htt Asb5 Grhpr Hs6st2 St8sia5 Or2v2 Cs Ddx28 H1f2 C1qtnf9 Iqgap2 Ddx31 Mdga2 Syk Or6c2 Hid1 Akr7a5 Or6c210 Wdfy3
Mast2 Prex1 Htr1b Spem1 Esf1 Leprotl1 Sult1c1 Cd180 Mtfr2 Obox6 Ankrd29 Krtap5-1 Eapp Rnpep Or8b1b Clic1 Agl Crtc3 Arrdc2 Epyc Zfp526 Des Dctn5 Mrpl43 Cbll1
Or1e1 AB124611 Abcb5 Naa38 Tes Umodl1 Trappc5 Mosmo P2ry14 Tha1 Pramel52-ps Gdap2 Naa30 Exoc5 Fermt1 Penk Siah1a Cdkl5 Lrpprc Pla2g12a Semp2l2b Crispld2 Nedd8 Slc5a8 Or5an1
Ldlr Slc25a12 Ly6g5c Igtp Fbxl13 Or4f57 Prdm8 R3hdml Nkx3-2 Mcm5 Gigyf1 Sgip1 Arhgap12 Rab2a Aasdh Slc17a8 Eif6 Mxd1 Stx5a Radil Gstt4 Kcnk5 C1qtnf4 Vipr1 Mboat2
Or10a2 Utp18 Ric8b Ccdc17 Ms4a13 Timm50 Vmn1r200 Dpf3 Rab5c Hsf2bp Eci1 Or52n2 Celf5 Antkmt Mfap5 Serpina6 Ezh2 Tnip1 Stum Dnlz Csn3 Zfp619 Cftr Arhgef33 Or5t17
Ccdc134 Kdelr1 Htr7 Slc35f6 Ifit1 Ranbp1 Uck2 Adad1 F12 Tle2 S100a3 Dnajc30 Maob Txnrd1 Kpna6 Adamtsl3 Lars2 Nek5 Crtac1 Or8k20 Ppm1m Syndig1l Trpc7 Hectd3 Or12e10
Cggbp1 Spsb2 Sik1 Zfp467 Zfp696 Sh3bp4 Zc2hc1b Ccdc71 Exoc7 Rab2b Bsx Ackr1 Cimip2a Or10d1 Tgs1 Usp14 H4c4 Smim13 Ooep Prok2 Nek7 Snx15 Smim29 Tomm70a Tmem135
Zfp354a Taar5 Pgr15l Psma7 Lmx1a Socs4 Cipc Camkv 2010109A12Rik Drap1 Eno3 Ghrl Plaat3 Luc7l3 Lhfpl6 Jkamp Cdk13 Rusc2 Clcf1 Cd59b Zfp114 Castor1 Irf5 Aqp2 Arhgap35
U2surp 3110021N24Rik Ift80 Syndig1 Tomm20 Or9g8 Gp1bb Spg21 Cdk5r1 Pcmtd2 Zdhhc20 Or5ae2 Gtpbp3 Dhh Rpl27a Ceacam15 A1bg Or8j3 Sack1a Or8b101 Cyria Adgrb2 Anks1 Nucb1 Tapt1
Sytl1 Dnmt3l 4930426D05Rik Or7e168 Fbh1 Ipo11 Ushbp1 Mib2 Fam221b Hnrnpdl Cenpa Mrps6 Dars2 Cfap97 Ik Mfap3l Brf1 Ninj1 Mks1 Haus4 Map3k14 Phkg2 Zfp11 Cox6b1 Olfm2
Cpa4 Phf8l B4galt5 Vmn1r179 Lsm11 Usp13 Gfm1 Zbtb16 Clstn2 Aqp9 Patj Cfap299 Whrn Fgfbp1 Zfp366 Egflam Slc17a9 Adgrf2 Cntn3 Ecpas Or2ag18 Trappc13 Or52ab2 Mid1ip1 H4c16
Trim30a Rnf138rt1 Wee2 Or6b2b Esp8 Arap2 A330070K13Rik Fmo5 Rassf9 Cox7b Thsd1 Mapre1 Shprh Cog7 B4galt7 Nr1d1 Nr5a2 Krtap20-2 Edrf1 Klra23 Tcim Cisd2 Miga2 Trappc9 Tmem121
Casc3 Emp1 Snap91 Kmo Trex2 E130308A19Rik Tm2d3 Ube2b Dmrtc1c1 Cts3 Slc9b1 Lrrfip1 Armcx4 Hmox1 Eif3g Gbp4 Cdh10 Usp30 Nkiras2 Brd9 Nupr2 Rtn4 Or8g28 Rcor1 Gnrh1
Pip4k2a Hmgcll1 Oprk1 Nme4 Cecr2 Dstyk Pot1b Chchd3 Rab8b Crhr1 Exph5 Tomm40l Rhox2d Srsf6 Tomm40 Scml2 Vwa5b2 Pdhx Hadhb Rab26 Chd6 Cul3 Akr1c14 Mgat4e Fam174c
Tbc1d2 Tbc1d14 Fhit Prl7c1 Ano3 Lrrc56 Hjurp Slco1a4 Cpne7 Etfb Spint5 Hspa1l Ptgr2 Kcns2 C1ql4 Kcna4 Eif2ak1 Coxfa4 Hagh Kiz Nup43 Crp Tbx1 Tshz3 Nacc1
Cck Rbm3 Nfkbib Prmt9 Or52n2c Pdgfa Ccdc172 Gdf1 Flnb Mageb16 Tmem184a Pnn Nmur2 Ubxn2a Ica1 Med30 Ash1l Nexn Tmt1a3 Crtc1 Akain1 Or9k2 Gstm2 Zfp974 Zcchc3
Pax9 Zfp628 42253 Elovl2 Aipl1 Nyx Nrros Il10ra Ticam1 Tenm2 Rbm25 Cyb5d1 Zfp771 Best3 Stx1a Vav1 Snx11 Bglap Atxn7l2 Cyp2c65 Tekt5 Vmn2r53 Relb Afg3l2 Ttl
Hykk Tmem147 Atp6ap1l Ccdc158 Zfp879 1700020A23Rik Slc44a1 Or4c12b Kdm5b Brd3 Prrg4 Utp14b Otud6b Cntrob Or6c212 Tacc1 Lysmd1 Or2r2 Pcare Lrrc39 Dusp4 Neurl2 Otud6a Ano6 Eeig2
Isca2 2810408A11Rik Atp5me Cmtm2b Ccl7 1700066M21Rik Pex2 Jam3 Sprr2k Kl Spag5 Cit Mptx2 Akt1 Acacb Mtx2 Vmn1r33 Tmem42 Hs3st4 Dbndd2 Fars2 Fmr1 Fcf1 Tdpoz3 Caprin1
Grhl3 Paqr8 Tmc7 Npc1 Rras Siae Ikzf1 Cstf2t Ucp3 Cables2 Eif4ebp2 Tgm7 Ube2m Nipsnap1 Il36b Clcnkb Or5ac15 Lamc3 Gcnt2 Lgr4 Hspa5 Or7e174 Gipr Golm1 Hccs
Tafa1 Scnn1b Osgin2 Spc25 Ptms Mipep Srpx Ugt2b34 Klc4 Klra17 Slc25a35 Ppm1e Or1l4 Agfg2 Hsf2 Cnpy3 Sirt4 C1galt1c1 Slc31a1 Hacd4 Mapkap1 Arl14epl Or51i2 Elovl7 B4gat1
Fcho1 Moxd1 Cilp2 Vmn2r84 Fan1 Nenf Med1 Fpgs Rpl4 Pwp1 Pdp2 Cd200r1 Tas2r103 Clec7a Serpina10 Fbxw5 Wapl Dnajb6 Lrp1b Bex4 Trim3 Ddt Hspa1b Oxld1 Adig
Hmbox1 Ppp1r37 Kif11 Ccn6 Treh Cd200r2 Cfap410 Carmil2 Usp18 Lxn Mnx1 Podxl2 Foxo1 Wfdc6a Ppp2r5c AU022252 Mss51 Smg6 Sub1 Sapcd2 Pkp2 Treml2 Vmn1r69 Spata2l Crxos
Zc3h4 Pgap1 Atp5if1 Pabpn1 Ebf3 Aldh1l2 Adra1a Arhgef5 Pygl Fam229a Vmn1r43 Krtap16-1 Syn2 Or2g25 Cd200 Gzmk Or52a20 Cdc6 Nsrp1 Sgms1 Stmn3 Nat8f5 Dmbt1 Ifitm3 Zfp820
Ctns Th Abhd13 Wnt6 Or56a4 Fut8 Phf20l1 Abca13 Mtbp Amdhd1 Ccdc83 Kif16b Tectb Csk Coq8b Atp7a Pgap3 Fam199x Or52h9 Rtl5 Chrna9 Pinlyp Irx2 Osmr Zfp607b
Krtap5-3 Or51a8 Rps11 Dclre1b Fbxl5 Park7 Or2ak4 Zfp691 Esrrb Or1f19 Sfr1 Sptlc1 Acyp1 Cimip2b Mrps18c Epb41l4b Cenps Spata1 Fxyd4 Plekhh2 Krtap4-27 Ddx24 Zfp932 Wdr90 Slx4ip
Ctcf Edf1 Or51s1 Arhgef6 Ppp1r14bl Xlr3c Galnt1 Jade2 Cldn2 Pgrmc2 Casp7 Plau C1qtnf12 Fam131a Or4c123 Fcgbpl1 Stoml1 Ets2 Or4a76 Neb Sema4f Glp2r Trp53 Ccnb3 4931429L15Rik
Atrn Or5b3 Stk17b Fbxl9 Tcstv5a Myoz1 Izumo3 Trpc4 Tex26 Rc3h1 Or5b116 Zg16 Zfp775 Adcyap1 Or7g31 Atp4a Wdr74 Vmn2r18 Mybphl Phactr3 Or11g1 Anapc2 Tnnt3 AI593442 Atp13a3
Slco6c1 Harbi1 Rnaseh1 Or5b119 Catsperb Pcsk7 Cyp4a14 Dpy19l1 Phf20 Ddb2 Il1r2 Cand1 Kif5b Lvrn Nsg2 Bcl2l14 Krtap19-3 Kif13a Ccni Hace1 Gys2 Lrrcc1 4921517D22Rik Rfpl4b Aar2
Actr8 Eif4e2 Pxt1 Blzf1 Abi2 Evc2 Prss16 Nacad Il2rb Proser3 Vmn1r9 Rcn1 Tnfrsf4 Bcl7a Lrch3 Kiss1r Slc12a5 Or51r1 Ttf2 Or10j3b Dhdds Or6c217 Or4c117 Lrrn4 Or1ad8
Twf2 Nhlrc3 Or10d4b Chd4 Sox14 Samm50 Or51ac3 Capstert Tbc1d23 Slc38a5 Or5a3 Mink1 V1rd18 Orc3 Hba-x Or5p51 Bach2 Zfp451 Wdr93 Ruvbl2 Cyp2j5 Ccr9 Or10z1 Abitram Ppard
Hmgb3 Mmp1b Lin28b Wfdc10 9530002B09Rik Map4k5 Slc7a6 Mmp25 Retreg1 Crygn Chrng Dnpep Pank1 Chrnb1 Tvp23a Adck1 Rgmb Slc7a12 Treml1 Zfand5 Rtp4 1810010H24Rik Rev3l Trappc6a Cox6c
Xlr Pctp Ccdc74a Rex2 Trpv2 Stk38 Tigar Cntn5 Nudt19 Phyhipl Ca6 Map4k4 Rin3 Spag11b Rasgef1a Rpl34 Scara5 Dnai1 Zfp646 Naprt Serpinf1 Acot9 Atg4a Lnpep Ryr2
Uqcrfs1 Rexo4 Macir Ces1e Gjb4 Taar8a Wrn Krt18 Tmt1a Armc12 Lingo3 Enah Cemip Oxgr1 Chrm1 Tns3 Bcl2a1b Ambra1 Dact2 Nes Zfp575 B3glct Stim2 Zdhhc22 Ube2u
Vmn1r198 Lactb H2bc18 Mdk Otub1 Metrn Or10u3 Chchd2l2 Cd36 Myo9b Entpd6 Or4d2b Fkbp1a Kptn Top3a Npas1 Mrps26 42250 Rnase13 Pde6c Gdnf Hs1bp3 Gkap1 Bbx Acap2
Or2a5 Dennd1a AY761185 Or5an6 Lrig3 Golt1a Hmgb1 Idh3b Rin2 Ubtf Or2v1 Casp4 Atxn7l3 Spata31d1c Sbp Mindy2 Ptov1 Fbrs Ube4a Siva1 Ubiad1 Lmo3 Rce1 Or7g29 Suds3
Pak4 Smarca1 Fgf20 Kdm1b Mmp23 Slc37a2 Mylpf Grb7 Stmnd1 C1qtnf7 Calm1 Myh4 Foxi3 Slc22a2 Siral2 Pip4p1 Nt5c1a Pik3c2a Gm44501 Or2at4 Trhr Loricrin Rspo4 Or5au1 Spata3
Or52n5 Pah Tpte Fam167b Esp5 Slc1a4 Or4d1 Armc8 Rangrf Clvs2 Sergef Disp2 Taok1 Ccr3 Fzd6 Serpina3f Zfp493 Gnas Cdr2l Nubpl Serhl Aldh3b1 Pxn Cblc Pepf
Rpl9 Psme2b Serpine1 6030468B19Rik Naxd Tgfb1i1 Avl9 Hhat Or8g50 Arsb Uri1 Tmem268 Cxcl16 Dut H3c14 Cyp2c66 F11 Fbxl4 Ina Scgb2b12 Krtap19-4 Opn5 Arsg Dlgap4 Rab39b
H3f3b Dact1 Olfm4 Lpcat1 Mesd Slc4a9 Or1o1 Acot11 Chst15 Cep152 Slc41a1 Vmn1r88 Tbx2 Dnajc3 Urah Psme4 Zfp105 Elovl5 Tmem154 Lmnb1 Fpr1 Surf1 Or7a37 Ostf1 Tgfbr3
Poln H2-Ab1 Mepe Palld Thoc2 Ccdc85a Tbcc Eif4enif1 Ptger3 Or52e19 Mapre2 Tmem259 Fasn Grk6 Zbtb17 Psma5 Rimkla Nudt1 Sntn Cplx4 Scd4 Timm17b Pgam5 Cpb2 Or10ak9
Vmn1r89 G6pc2 Uqcc3 Mtrf1l Rapgefl1 Srprb Adam26b Ccr7 Fcer1g Igdcc4 Mef2c Primpol Gls2 Mrps15 Acbd3 Ssc5d Ccdc9 Lilra6 Fam181b Cars1 Wars1 Avpi1 Ext2 Sstr2 Trmt11
Ints10 Isx Noc2l Or4c125 Barhl2 Cyp1b1 Tprg1l Sertm1 Adamts3 Dcpp3 Cimap1a Rhoc Akna Slc25a44 Dscaml1 Iars2 Rdh13 Or56b2j Cyc1 Hes1 Mrpl22 Cacna1b Serpinb3d Klhl4 1110032F04Rik
Plaat1 Or52e19b Fer1l4 Zyx Itfg1 Slc35a3 Nsun6 Ltap1 Tbck Riiad1 Itgbl1 Depdc7 4930486L24Rik Or1e19 Ccdc157 Hoxc4 Uqcrb Tnfrsf25 Dusp23 Dnm1l Mchr1 Pgam2 Mark4 Sirpb1b Tafazzin
Nebl Epha7 BC028528 Nptx2 Larp4b Sfmbt1 Nck1 Ech1 Lonrf2 Papolg Tmem11 Alg8 Klf6 Gbp10 Dgkb Or5m13b Or51a25 Pars2 Ccdc12 Parp1 Phox2a Camk1 Nynrin Hoxa4 Efcab10
Fam193a Ttc1 Zfp654 Plgrkt Ddit4 Or10g9b Dpy19l2 Syt12 Duoxa1 Gpatch3 Larp4 Fhip1a Mrgprf Ckmt2 Gpr52 Ehhadh Piwil1 Awat2 Nudt7 Vipr2 Rbm12b1 Lamc1 Phf11c Mrpl33 Arhgef3
Gsto1 Ep400 Trib3 Epha6 Lmo2 Klk15 Atpaf1 Ndufc2 Spred2 4930432M17Rik Man2a1 Ect2 Hoxd3 Otoa

Screen: Regulators of mitophagy in C2C12, OAR (1.0 μg/mL Oligomycin, 1.0 μg/mL Antimycin A and 100 nM Rotenone)
The authors used  loss of ectopically expressed matrix GFP protein (Cox8-GFP) as a metric for mitophagy
Cells: C2C12 (myoblast cell line)
Setup: Drug Exposure, 10 Days, OAR (1.0 μg/mL Oligomycin, 1.0 μg/mL Antimycin A and 100 nM Rotenone)
Phenotype: protein/peptide distribution
